Set: Rat myocardium 18 weeks vs 22 weeks GDS4025 aging:142
Species: Rattus norvegicus
Database: Enrichr library Aging Perturbations from GEO
Study: GDS4025
Set type: genes differentially expressed between older and younger samples
Resource: http://www.ncbi.nlm.nih.gov/geo/

Up-regulated or higher (244):
Tnnt2 Ctsb Cox6a2 Prdx2 Fth1 Dpysl2 Rpl27 Pcbp2 Myl12b Cygb Romo1 Sparc Uba52 Alpk3 Usp13 Lgals1 Penk Sparcl1 Crip2 Hbb-bt Cyp2a1 Rnf10 Gpnmb Cst3 Dpt
Cox8a LOC257642 Serinc1 Col4a2 Sptan1 Mmp2 Ccn5 Fam180a Ndrg2 Tcf4 Nbl1 Prelp Pam Col6a2 Lum Atp6v0c Hipk2 Cd81 Ndufb1 Rpl37 Tecr Mtch1 Eef1a1l2 Col1a2 Pmp22
Ppp2r3a Hrc Ldhb Slc2a4 Myh7 Col3a1 Dmpk Get3 Ecm1 Pygb Ttn Lamc1 Ywhag Myl3 Smpd1 Ogdh Mfge8 Klhl31 Hspg2 Cdh5 Ctsh Aco2 Mybpc3 Pkm Hspb6
Eif4g2-ps1 Hbbl1 Lama2 HBA1 Vegfa Trim72 Mgp Hopx Trim54 Col4a1 Hspb7 Nrap Serpinf1 C4a Retsat Ubb Prkaa2 Lamb2 Klf9 Nedd4 Lmod2 RT1-Da Ndufa3 Eno1 Casq2
Ddx39b Casq1 Vim Epas1 Depp1 S100a4 Fem1a Ltbp2 Map4 Nppa Myom1 Ahnak Dsp Prkaca Tacc2 Nppb Mapkapk2 Mknk2 Nid1 Timp2 Spp1 Ldb3 LOC688090 Grina Col5a2
Col15a1 Asb2 Plec Bgn Uap1 Serping1 Ccnd2 Myl2 Uba1 Ubc Igfbp7 Cmya5 Npc2 Map1a Serpine2 Actn2 mt-Co2 Idh2 Postn Jph2 Col14a1 Srsf5 Des Tns1 Sod3
Col8a2 Rplp0 Gpx3 Rps29 Ndufa11 Cox4i1 Ndufa12 Fstl1 Clec3b Ltbp4 Ifitm1 Vcp Ybx3 Rhob Gapdh Aldoa Rps4x Pygm Tubb4b Tcap Eef2 Igfbp6 mt-Nd4 Myom2 Ryr2
Eef1a2 Twf2 Ctsa Fbn1 RT1-CE16 Ehd4 Tgm2 Mfap4 Grn Fam120a Atp1a1 Capns1 App Ccdc80 Ccn2 Uqcr10 Hspa8 Ftl1 Actb Mtus1 Dnpep Myoz2 Cfh Tmsb10 Ucp2
Ap2m1 mt-Nd2 Pdk2 Bsg Obscn Actc1 Kcnip2 Eef1a1 Clu Mxra8 Txnip Cd74 Fn1 Ly6e Arpc4 Gpi Rpl13a Fxyd1 Rpl35 Fbln2 Gpc1 Mfap5 Loxl1 Pmepa1 mt-Nd3
Ndrg4 Tmem179 Tesc Scpep1 Plat Acta1 Ddx5 Col1a1 Slc12a7 Ifi27l2a Pde4dip Islr Eng Rnpepl1 Hhatl Atp1a2 Tmsb4x Prss23 Fhod3

Down-regulated or lower (356):
Suclg1, Rps27, Ndufc2, Yjefn3, Schip1, Timm21, Rpl8, Hikeshi, Dnajc19, Atp5mc1, Coa5, Hamp, Glo1, Rpl22l1, Sar1b, Vdac3, Tnni3, Smpx, Sumo2, Tomm7, Lmcd1, Tasp1, Macrod1, Ndufa2, Vdac1,
Ergic2, Fmc1, Nedd8, Ckm, Septin7, Rnf146, Oat, Rheb, Hspb1, Hibadh, Tax1bp1, Rpl31, Tcea3, Rpl26, Dhrs7c, Auh, Sumo1, Hspa1b, Sod1, Bnip3, Rps3a, Mpc1, Fau, Rbbp7, Ckmt2,
Mrfap1, Rps23, Polr2k, Gpx1, Tpd52l1, Micos10, Atf4, Mcee, Cpe, Pkia, Rpl18, Cetn2, Eloc, Esd, Rpl10, Ginm1, Rps18, Rps3, Mgst1, Tmem126a, Chchd10, Vapa, Chmp5, Ifitm2, Psma3,
Fdx1, Akr1c8, Hltf, Tomm20, Rpl23a, Eif3j, Acads, Srp14, Oaz1, Chchd2, Atp5mf, Rpl27a, Bcas2, Dbi, Fhl1, Psma5, Spop, Micos13, Cops2, Srp9, Cep19, Rpl6, Slmap, Atp5f1e, Slc25a5,
Etfa, Pfdn6, Pam16, Krcc1, Aldh6a1, Etfb, Cisd1, Rtraf, Atp5pb, Serbp1, Bst2, Rpl19, Cetn3, Psmd6, Commd3, Ccn1, Hspa5, Scp2, Mrpl13, Mcts1, Ivns1abp, Iscu, Rpl11, Rpl36al1, Cox5a,
Hprt1, Ndufv2, Prdx1, Mrpl54, Rpl9, Tmem256, Echs1, Lypla1, Erh, Ostc, Fabp3, Rras2, Sdhaf3, Eif3e, Got1, Spcs3, Csde1, Mt2, Sucla2, Mlip, Sypl1, Tpi1, Cox6c, Park7, Decr1,
Rchy1, Psma4, Timm13, Paip2, Rpl32, Ghitm, Hsp90aa1, Mrpl1, Pdha1, Arl6ip5, Rps27a, Mocs2, Rpl7a, Txn2, Slc25a4, Tspo, Aprt, Cox14, Tfb2m, Mmadhc, Cox5b, Ybx1, Rab3b, Acaa2, Uqcr11,
Ptges3, Atp5mk, Hspd1, Chchd1, Etfdh, LOC100362049, Mgst3, Bckdhb, Eif1, Cycs, Sarnp, Tcp1, Nphp1, Ola1, G0s2, Gcsh, Rpl18a, Spink8, Rpl3l, Uqcrq, Smim20, Zfand6, Prdx3, Pxmp2, Acadm,
Dnaja1, Sec11c, Aqp7, Aasdhppt, Timm10, C18h18orf32, Idh3b, Atp5mc3, Clpx, Nebl, Cd59b, Pdcd5, Hibch, Skp1, Mrpl27, Eif5a, Ndufa6, Mkks, Mrpl18, Nsa2, Txn1, Eif3m, Cryl1, Eef1b2, Psmb7,
Chpt1, Bcap29, Ndufs7, Sub1, Acat1, Rpl34, Atp5f1b, Manf, Cct4, Mrps35, Hadhb, Cnbp, B2m, Spcs1, Ndufaf8, Snrnp27, Npy, Rab5if, Snrpd3, Fkbp3, Fabp5, Atp6v1g1, Prdx5, Glrx5, Hspe1,
Cmbl, Selenot, Ndufa5, Slc34a1, Plin2, Hsd17b10, Dlat, Rab1a, Nexn, Acadsb, Rps15, Hadh, Banf1, Rab28, Rps24, Eif2s2, Rplp1, Psma6, Rpl23, Nipsnap2, Matr3, Sh3bgr, Tspan12, Uqcc2, Rps21,
Acot9, Orm1, Ppa1, Psmb4, Rpl4, Cavin2, Atp5mg, Tomm5, Dcn, Emc6, Atp5f1a, Lyz2, Suclg2, Rps6, Oxct1, Rpl37a-ps12, Psmb1, Apoo, Timm23, Rbx1, Lcn2, Lamtor2, Hypk, Ndufa1, Pf4,
Dnaja2, Ndufs4, Rps17, Ppia, Npm1, Sdhd, Ap1s2, Sdcbp, Acadl, Map1lc3a, Smim10l1, Cox7b, Psmb3, Tpt1, Ccl20, Uqcrc2, Atp5pd, Ccl2, Dynlt3, Sem1, Pole4, Sdhb, Ptprr, Emc2, Rsu1,
Eif4a2, Grpel1, Mrpl33, LOC100359995, Rps8, Fh, Ccng1, Nnt, Grcc10, Eci2, Sdhc, Lrrc39, Rpl5, Emcn, Maoa, Snrpf, Rps20, Timm8b, RT1-T24-3, Cox7c, Capza2, Mrpl16, Ifi27, Eno3, Psma2,
mt-Nd1, Ndufb3, Mlf1, Psma7, Uqcrfs1, Snrpel1
